Gene set: Medroxyprogesterone acetate_Panc 03.27
Species: Homo sapiens
Database: Harmonizome dataset Tahoe Therapeutics Tahoe 100M Perturbation Atlas
Description: Medroxyprogesterone acetate perturbation in Panc 03.27 cell line (Tahoe Therapeutics)
Set type: drug perturbation
Association: gene-drug perturbation associations by differential expression of gene following drug perturbation
Measurement: gene expression by RNA-seq

Increased expression (100):
- EEF1G (eukaryotic translation elongation factor 1 gamma)
- FTH1 (ferritin heavy chain 1)
- TGM2 (transglutaminase 2)
- RPS6 (ribosomal protein S6)
- MUC16 (mucin 16, cell surface associated)
- LDHA (lactate dehydrogenase A)
- EFNA5 (ephrin A5)
- HMGA1 (high mobility group AT-hook 1)
- BIRC3 (baculoviral IAP repeat containing 3)
- ACTG1 (actin gamma 1)
- ITGA3 (integrin subunit alpha 3)
- ABTB2 (ankyrin repeat and BTB domain containing 2)
- EEF2 (eukaryotic translation elongation factor 2)
- GAPDH (glyceraldehyde-3-phosphate dehydrogenase)
- ERO1A (endoplasmic reticulum oxidoreductase 1 alpha)
- SMAD3 (SMAD family member 3)
- HSP90AA1 (heat shock protein 90 alpha family class A member 1)
- HIVEP2 (HIVEP zinc finger 2)
- IFI27 (interferon alpha inducible protein 27)
- POTEF (POTE ankyrin domain family member F)
- RPLP1 (ribosomal protein lateral stalk subunit P1)
- RPS8 (ribosomal protein S8)
- CCND3 (cyclin D3)
- PLOD2 (procollagen-lysine,2-oxoglutarate 5-dioxygenase 2)
- ELF3 (E74 like ETS transcription factor 3)
- RPL35A (ribosomal protein L35a)
- ADAMTS9 (ADAM metallopeptidase with thrombospondin type 1 motif 9)
- CCNL1 (cyclin L1)
- C3 (complement C3)
- VEGFA (vascular endothelial growth factor A)
- RACK1 (receptor for activated C kinase 1)
- PKM (pyruvate kinase M1/2)
- AGAP1 (ArfGAP with GTPase domain, ankyrin repeat and PH domain 1)
- RPL30 (ribosomal protein L30)
- RPL39 (ribosomal protein L39)
- WNK1 (WNK lysine deficient protein kinase 1)
- FLNA (filamin A)
- BACE2 (beta-secretase 2)
- ITPR3 (inositol 1,4,5-trisphosphate receptor type 3)
- EEF1A1 (eukaryotic translation elongation factor 1 alpha 1)
- PLEC (plectin)
- RPL37A (ribosomal protein L37a)
- RPS2 (ribosomal protein S2)
- RPS17 (ribosomal protein S17)
- TBC1D8 (TBC1 domain family member 8)
- SCNN1A (sodium channel epithelial 1 subunit alpha)
- IGF2BP2 (insulin like growth factor 2 mRNA binding protein 2)
- EFNB2 (ephrin B2)
- FMNL2 (formin like 2)
- HSPA8 (heat shock protein family A (Hsp70) member 8)
- H2AC6 (H2A clustered histone 6)
- KRT19 (keratin 19)
- ARRDC3 (arrestin domain containing 3)
- IFI44L (interferon induced protein 44 like)
- NFKBIA (NFKB inhibitor alpha)
- TACSTD2 (tumor associated calcium signal transducer 2)
- RPL13A (ribosomal protein L13a)
- TANC2 (tetratricopeptide repeat, ankyrin repeat and coiled-coil containing 2)
- SOX9 (SRY-box transcription factor 9)
- ANKRD12 (ankyrin repeat domain 12)
- MCL1 (MCL1 apoptosis regulator, BCL2 family member)
- GBE1 (1,4-alpha-glucan branching enzyme 1)
- DSPP (dentin sialophosphoprotein)
- PABPC1 (poly(A) binding protein cytoplasmic 1)
- EIF2AK2 (eukaryotic translation initiation factor 2 alpha kinase 2)
- TXNIP (thioredoxin interacting protein)
- LOC112694756 (uncharaterized LOC112694756)
- BRD2 (bromodomain containing 2)
- RPS20 (ribosomal protein S20)
- RPL37 (ribosomal protein L37)
- CSNK1D (casein kinase 1 delta)
- NACA (nascent polypeptide associated complex subunit alpha)
- ZSWIM6 (zinc finger SWIM-type containing 6)
- RPS12 (ribosomal protein S12)
- CD44 (CD44 molecule (IN blood group))
- P4HB (prolyl 4-hydroxylase subunit beta)
- RAB7A (RAB7A, member RAS oncogene family)
- PELI1 (pellino E3 ubiquitin protein ligase 1)
- SEPTIN9 (septin 9)
- SLC2A1 (solute carrier family 2 member 1)
- HSP90AB1 (heat shock protein 90 alpha family class B member 1)
- ZNFX1 (zinc finger NFX1-type containing 1)
- ZHX2 (zinc fingers and homeoboxes 2)
- RPL27 (ribosomal protein L27)
- EIF4G2 (eukaryotic translation initiation factor 4 gamma 2)
- CLMN (calmin)
- BCL3 (BCL3 transcription coactivator)
- PELI2 (pellino E3 ubiquitin protein ligase family member 2)
- NUFIP2 (nuclear FMR1 interacting protein 2)
- PITPNC1 (phosphatidylinositol transfer protein cytoplasmic 1)
- ESYT2 (extended synaptotagmin 2)
- TJP1 (tight junction protein 1)
- AGO2 (argonaute RISC catalytic component 2)
- PCDH1 (protocadherin 1)
- BNIP3L (BCL2 interacting protein 3 like)
- HSPD1 (heat shock protein family D (Hsp60) member 1)
- PARP9 (poly(ADP-ribose) polymerase family member 9)
- CTNNB1 (catenin beta 1)
- DHRS7 (dehydrogenase/reductase 7)
- PTPRE (protein tyrosine phosphatase receptor type E)

Decreased expression (100):
PTMA, DLG1, TMSB10, FUT8, TMSB4X, EPS8, AHNAK, LAMB3, ANLN, LMO7, CD2AP, HSPA5, LAMA4, MT2A, EMP1, OSBPL3, MAML2, MYO6, F3, TM4SF1, ARHGEF28, DSCAM, SMURF2, JMJD1C, TOP2A,
NUCKS1, VCL, MYOF, DIAPH3, EZR, FRMD5, CANX, ARHGAP29, ITGB1, HSP90B1, MKI67, PAN3, SMC4, GPRC5A, INPP4B, LAMC2, ACTN4, GOLGA4, RUNX1, ZFAND3, ASPH, MBNL2, NF1, HERC4, ECT2,
AP3B1, SEMA3A, LY6E, NPEPPS, ARL6IP1, PRRC2C, CLIP4, PIK3C2A, PLAT, CALM2, PARP14, HLA-B, ARID4B, DST, RBM39, ALCAM, KDM3A, EIF1, PLAU, ADGRF1, TMEM123, ZBTB20, UGCG, RAD21, SLTM,
CD47, CDK6, INHBA, EPCAM, SKAP2, MTAP, ITPRID2, MT1X, NRIP1, PTPRJ, UBR5, OGA, DPYD, TPI1, RIOK3, CAP1, RASAL2, HNRNPH1, RSRC1, NIPBL, CTNND1, GNAI3, WARS1, DEK, MECOM
